Gene set: CDK11B knockdown 96h HA1E
Species: Homo sapiens
Database: Enrichr library L1000 Kinase and GPCR Perturbations
Set type: genes differentially expressed after knockdown, knockout, mutation or overexpression of the named gene
Resource: https://clue.io/

Up-regulated or higher (300):
SNAPC4, RNF32, HOXD9, EFNA2, TAPT1, GLP2R, TACR3, TMEM51, KDM6A, RAC1, FETUB, EPAS1, SLC34A1, PI4K2A, FLJ21369, TRMT13, BRDT, HNF4G, CT62, ZMYM1, ZNF208, DDN, H2AP, FRMPD4, PSG7,
CRYBA4, C6orf15, CAMKV, DLGAP4, DAXX, NDUFAF5, RAD50, ANXA2P1, RPL3, RAI1, PIGL, RFX3, YY2, WNT16, PPIL2, RSF1, OPRK1, TRPC3, NAA40, PPP1R10, KLHL20, FTH1P5, SIN3B, ELMO3, EHMT2,
CDC34, SNRK, PAQR3, DHX34, TACR1, SYCP1, GRK3, CAPN9, MRPS18C, NPY2R, VPS50, MCF2, SPATA31C2, ZNF177, DNAI4, AVPR1A, PAX4, BTRC, MAPK4, RSPH6A, NNAT, DSCR4, LRRC40, ZNF442, OPRM1,
IRGC, RIC3, IFNA6, THAP12, CEP192, LILRB4, ASCL2, DUSP21, TOP3B, H3C1, LCOR, ERN1, USH2A, ZFP37, TSBP1, KCNC2, STMN3, E2F4, EVI5, KRT24, ANXA11, N4BP2L1, KLHL26, ZNF778, LOC100505960,
ATP11B, KLF10, PRKAG2, GPR85, NEU3, ST7L, BAZ2A, ACAN, FAM224A, MAML3, ZBTB6, TDRD1, PTPN14, ATG5, LIPA, BRWD1, CLDN11, NEUROD4, EPYC, LINC00837, VPS53, PDCD1LG2, ZFR2, CEP15, TMEM238L,
LOC100287483, PRAMEF10, CCDC28A, KLRA1P, ADRA1D, CNOT4, ATP2B3, ST8SIA3, RBP4, NEUROG3, ADAM18, HBP1, KDM4D, MYH6, ADCY10, ZNF322P1, RTEL1, CLP1, FASTKD2, ELOA2, LPCAT4, STEAP1, GPR4, TREH, MTF2,
MYCT1, STAP2, CDK20, DHX16, RNF2, LAPTM4A, KCNV1, LRRC19, ZNF180, MMP27, HK1, ABHD11, SPATA31F2P, GPR173, NENF, PTH2R, TRPC7, ZNF613, VPS37C, ATP4B, ZBED4, TLX3, GNL3L, BAIAP3, PDIA6,
ARL15, ACKR5, PTPN1, GJB5, DRICH1, SLC7A2, C2CD3, PDE12, TGFB1, HRH4, AFF3, ACKR4, HSPA9, TSKS, H3C12, SPICE1, SREK1IP1, AP2A2, PYGO1, CEBPZ, SEMA3F, ZNF780B, SUV39H2, OSBP, ENTREP2,
GCK, ITSN1, PRKG2, ANAPC2, MSH4, AKAP17A, PKP2, ZNF385D, LOXL2, MTFR1, MMP25, CEP83, MAP3K13, UNC5C, MEOX1, PDE6A, RNF186, LARP7, CNTLN, F2RL2, CPLX2, VASH1, ABCF2, HERC4, SOX30,
PAF1, LDHAL6B, TARS2, VAV2, LOC92249, PRKCE, AFDN, EPB41L4A-DT, ALOX12P2, ASMTL-AS1, ZNF787, THRB, ARHGEF15, MARCHF6, PTK2B, ZNF471, LRP1B, EGR4, NME6, MAPK7, DMC1, RASAL2, SLC22A2, PLA2R1, TAFAZZIN,
TNNI3K, ZNF160, DLGAP1, TRD, PDGFB, BRIX1, DUSP11, PSG2, ADGRE3, GNRH2, RAB6A, RIMS2, FGF21, FCGR1A, KCNV2, CSNK1D, LOC100131532, GASK1B, TBX1, DGCR5, LPAR4, CROCC, LOC284244, HHLA1, KIAA1661,
TAAR5, RPL7, DTX3, ZNF493, DOCK5, NUDT7, SETX, CFAP43, HEXA-AS1, APC, MTX2, MON1B, CCL17, CXCR4, TAS2R7, GTPBP1, KANK3, JPH2, CMKLR1, SDHAP1, KPNA6, TUBGCP5, NEU2, STX3, CDHR2

Down-regulated or lower (300):
ABCB4, ABCB8, ADAM19, ADAM8, ADCY1, ADSL, AHSP, AIMP2, AMFR, ANGPTL8, ANK1, ANK2, APH1A, APRT, AQP6, ARHGAP10, ARL4D, ARL6IP4, ARL6IP5, ARMCX6, ASB1, ATG7, ATP5MC2, AVPR2, BARX2,
BBLN, BBS10, BCR, BFSP2, BORCS6, BTF3, C11orf24, C1orf35, CALML3, CAMKMT, CAPN10, CAPZB, CBX8, CCDC28B, CD164, CD82, CDC25A, CDKN2D, CENPO, CEP104, CFAP410, CHRDL1, CHRNA6, CHST11, CIDEA,
CLCN3, CLIP1, COL4A4, COMMD4, COPS5, COQ3, CORT, CPAP, CPN1, CRYGC, CT55, CTH, CUL9, CYP2R1, DESI1, DHFR, DIO3, DKFZP434A062, DMAC2L, DNPEP, DOLK, DTX2P1-UPK3BP1-PMS2P11, DUS2, EDN1, EEF2KMT,
EFCAB6, ELOVL2, EML4, EPHX3, EPRS1, ERGIC2, ETV1, EXOSC7, EXT1, F12, FAM168A, FAM66D, FANCA, FANCC, FBXO11, FBXO9, FIBP, FKBP3, FLG, FLJ11710, FTCD, FUS, GADD45G, GAPDH, GARS1,
GFRA2, GFRA3, GGA2, GLI1, GLYAT, GOLIM4, GPR107, GTSE1, HDAC11, HNRNPR, HPF1, HSD17B4, IDE, IFNAR2, IL33, ILK, INO80B, ITGB1BP1, JMJD7, JPT2, KAT8, KCNA2, KCNF1, KCNQ4, KCTD9,
KIAA0513, KLF15, KLHL21, KRT75, LEPROT, LHX5, LIMS1, LOC81691, LRRC75B, LTB4R, LYZL6, MAGT1, MAP1LC3C, MAP3K20, MAP6D1, MBIP, MCM3AP-AS1, MID1, MIEF1, MLANA, MMP24, MMS19, MNT, MPP1, MPV17,
MRM2, MRPS11, MTDH, MTSS2, NAGLU, NCBP2, NCOA4, NCR1, NDUFA5, NHERF2, NKAPD1, NME3, NOL12, NPAS3, NRDC, NRTN, NTM, NUBP2, NUDCD3, NUDT6, OPRL1, PADI1, PAK2, PAQR4, PCBP3,
PCNP, PDLIM4, PDXK, PEMT, PEX10, PFDN1, PIGC, PIGZ, PIK3C2G, PIK3R5, PKMYT1, PLEKHM2, PLPPR2, POGLUT2, POLA1, POLA2, POLE2, POLR2F, PORCN, PPIA, PRODH2, PRSS1, PSMD9, PTGER3, PTPN6,
PXDN, PYCR1, RAB40C, RABEP2, RAPSN, RCE1, RHOD, RHOQ, RHOT2, RIN1, RPL30, RPLP1, RPS23, RPS29, RPS6KB2, RTCB, RTN4, RWDD2B, S1PR4, SAA3P, SAP30L-AS1, SATB1, SDHB, SET, SETMAR,
SH2B1, SH3GLB2, SH3YL1, SHARPIN, SIGLEC15, SIL1, SIRT6, SLC22A7, SLC25A11, SLC25A15, SLC25A40, SLC30A5, SLC35F6, SLC39A4, SLC39A8, SLC4A2, SLC5A2, SLURP1, SMO, SND1, SNX15, SPACA9, SSTR5, STARD8, STUB1,
SUOX, TADA2A, TADA3, TAOK2, TCL6, TEAD3, TERF2IP, TGFBI, TINF2, TLE1, TMCO1, TMEM186, TMEM39A, TMEM45A, TNFRSF12A, TOP3A, TPMT, TRA2B, TRAP1, TRAPPC12, TRAPPC9, TRIM32, TSC22D2, TULP4, TYW1,
U2SURP, UAP1L1, UBE2E1, UBE2NL, UBE4B, UCP3, ULBP2, UNKL, VPS33B, VWA7, WDR33, WDTC1, WSCD2, XPNPEP3, YJU2, YKT6, ZBTB14, ZBTB7C, ZIC1, ZNF135, ZNF16, ZNF185, ZNF22, ZNF24, ZSWIM1
